A 803467
Homo sapiens, Harmonizome dataset DeepCoverMOA Drug Mechanisms of Action

Link: https://pubchem.ncbi.nlm.nih.gov/compound/16038374
Set type: drug perturbation
Association: gene-small molecule associations by differential expression of gene following small molecule perturbation
Measurement: protein expression by mass spectrometry

High expression (100):
- NR1D2 (nuclear receptor subfamily 1 group D member 2)
- CROCC2 (ciliary rootlet coiled-coil, rootletin family member 2)
- CDC14A (cell division cycle 14A)
- LMO4 (LIM domain only 4)
- BMPR1B (bone morphogenetic protein receptor type 1B)
- ARHGEF28 (Rho guanine nucleotide exchange factor 28)
- VPS13A (vacuolar protein sorting 13 homolog A)
- ZDBF2 (zinc finger DBF-type containing 2)
- ANKRD10 (ankyrin repeat domain 10)
- GGACT (gamma-glutamylamine cyclotransferase)
- SAMTOR (S-adenosylmethionine sensor upstream of mTORC1)
- ITPR1 (inositol 1,4,5-trisphosphate receptor type 1)
- MYH7B (myosin heavy chain 7B)
- LRP10 (LDL receptor related protein 10)
- SHANK3 (SH3 and multiple ankyrin repeat domains 3)
- CST6 (cystatin E/M)
- RCHY1 (ring finger and CHY zinc finger domain containing 1)
- KSR2 (kinase suppressor of ras 2)
- UNC80 (unc-80 subunit of NALCN channel complex)
- MARCHF7 (membrane associated ring-CH-type finger 7)
- MFAP3 (microfibril associated protein 3)
- EPHX4 (epoxide hydrolase 4)
- ATP7B (ATPase copper transporting beta)
- ACTMAP (actin maturation protease)
- ZBTB4 (zinc finger and BTB domain containing 4)
- MFAP3L (microfibril associated protein 3 like)
- CACNA1E (calcium voltage-gated channel subunit alpha1 E)
- RPL31 (ribosomal protein L31)
- AHR (aryl hydrocarbon receptor)
- MTMR3 (myotubularin related protein 3)
- SS18 (SS18 subunit of BAF chromatin remodeling complex)
- BMP8A (bone morphogenetic protein 8a)
- GAS2L1 (growth arrest specific 2 like 1)
- DNAH2 (dynein axonemal heavy chain 2)
- DNAH14 (dynein axonemal heavy chain 14)
- ACTN3 (actinin alpha 3)
- QTGAL (queuosine-tRNA galactosyltransferase)
- PLD6 (phospholipase D family member 6)
- PIP4P2 (phosphatidylinositol-4,5-bisphosphate 4-phosphatase 2)
- ERC2 (ELKS/RAB6-interacting/CAST family member 2)
- HBA1 (hemoglobin subunit alpha 1)
- NFIB (nuclear factor I B)
- ZNF169 (zinc finger protein 169)
- CNST (consortin, connexin sorting protein)
- KDM6B (lysine demethylase 6B)
- RFXAP (regulatory factor X associated protein)
- EIF3C (eukaryotic translation initiation factor 3 subunit C)
- ZNF146 (zinc finger protein 146)
- ATP13A2 (ATPase cation transporting 13A2)
- RASSF2 (Ras association domain family member 2)
- EEF1A1 (eukaryotic translation elongation factor 1 alpha 1)
- CCDC158 (coiled-coil domain containing 158)
- RYK (receptor like tyrosine kinase)
- USP48 (ubiquitin specific peptidase 48)
- FN1 (fibronectin 1)
- RARA (retinoic acid receptor alpha)
- UST (uronyl 2-sulfotransferase)
- MIDN (midnolin)
- ADCY10 (adenylate cyclase 10)
- ZNF367 (zinc finger protein 367)
- MAP3K9 (mitogen-activated protein kinase kinase kinase 9)
- TECPR1 (tectonin beta-propeller repeat containing 1)
- FAM171A2 (family with sequence similarity 171 member A2)
- OSER1 (oxidative stress responsive serine rich 1)
- ALDH1L2 (aldehyde dehydrogenase 1 family member L2)
- TMC7 (transmembrane channel like 7)
- MAGEA12 (MAGE family member A12)
- CYP24A1 (cytochrome P450 family 24 subfamily A member 1)
- KRAS (KRas proto-oncogene, GTPase)
- RCBTB1 (RCC1 and BTB domain containing protein 1)
- DNAH6 (dynein axonemal heavy chain 6)
- JAG1 (jagged canonical Notch ligand 1)
- ADIPOR1 (adiponectin receptor 1)
- SAXO6 (stabilizer of axonemal microtubules 6)
- FAAH (fatty acid amide hydrolase)
- HS6ST1 (heparan sulfate 6-O-sulfotransferase 1)
- RMI2 (RecQ mediated genome instability 2)
- PARPBP (PARP1 binding protein)
- PPP1R14C (protein phosphatase 1 regulatory inhibitor subunit 14C)
- MBNL2 (muscleblind like splicing regulator 2)
- ZNF711 (ZFX family zinc finger ZNF711)
- CABLES1 (Cdk5 and Abl enzyme substrate 1)
- TBC1D13 (TBC1 domain family member 13)
- HAUS7 (HAUS augmin like complex subunit 7)
- GABPB1 (GA binding protein transcription factor subunit beta 1)
- RASA2 (RAS p21 protein activator 2)
- JDP2 (Jun dimerization protein 2)
- FAM110C (family with sequence similarity 110 member C)
- VMA12 (vacuolar ATPase assembly factor VMA12)
- C2CD3 (C2 domain containing 3 centriole elongation regulator)
- MYO7B (myosin VIIB)
- IDUA (alpha-L-iduronidase)
- KIAA0825 (KIAA0825)
- CPA4 (carboxypeptidase A4)
- KLHDC3 (kelch domain containing 3)
- NXT2 (nuclear transport factor 2 like export factor 2)
- ABLIM2 (actin binding LIM protein family member 2)
- CEP44 (centrosomal protein 44)
- MGLL (monoglyceride lipase)
- REXO5 (RNA exonuclease 5)

Low expression (100):
UNC93B1, TUBAL3, RAD52, FDFT1, RELT, DDX46, SLC39A4, ADGRF1, TREX1, HSD11B2, METTL25, PLA2G6, HMGCR, HMGCS1, ALDH1A3, ANKRD36C, REPS2, SLC4A3, ACTBL2, RALGAPA1, SIDT2, ENO1, C6orf47, DOCK11, RASSF3,
ZNF92, ZBED2, APBA3, REEP1, SERINC5, IFITM3, BBS1, TXNDC11, TSC22D2, CCDC9, XBP1, TIPE1, KMT5B, FADS1, PITX2, ZNF675, GPHRA, ETAA1, FBXO46, TRIM23, GJC1, ANKEF1, APOB, ALDH1A2, TNFRSF21,
REV3L, MSMO1, PNPLA2, ITM2B, CLASP1, ARHGEF4, PEX12, PSMC1, FAM241B, LAMP1, VAV1, EPHA5, SQLE, DTNA, GRAMD1A, MORC4, NAGPA, DNM1, NRBP2, MKS1, ZNF616, JRKL, F8, MEGF8, TMEM64,
ZNF268, CES3, ALDH1A1, FRRS1, NCSTN, ZNF57, LMF2, IFIH1, GNAI1, MYRF, AGTPBP1, ZNF536, TMED5, TANC2, COX19, SCD, ZFP62, ARL2, TLL2, H1-2, ITPK1, CTNND2, FGG, ARF6, BET1
